Organism: Homo sapiens
Source: Enrichr library LINCS L1000 Chem Pert
Set type: genes differentially expressed after treatment with a drug or compound
Resource: https://clue.io/

Up-regulated or higher (52):
- RPL39L (ribosomal protein L39 like)
- CFAP45 (cilia and flagella associated protein 45)
- AKIRIN2-AS1
- CHCHD7 (coiled-coil-helix-coiled-coil-helix domain containing 7)
- DIPK2B (divergent protein kinase domain 2B)
- ATP6V0A1 (ATPase H+ transporting V0 subunit a1)
- DTL (denticleless E3 ubiquitin protein ligase adapter)
- EPRS1 (glutamyl-prolyl-tRNA synthetase 1)
- CLPX (caseinolytic mitochondrial matrix peptidase chaperone subunit X)
- CA12 (carbonic anhydrase 12)
- CLASP2 (cytoplasmic linker associated protein 2)
- CDK2 (cyclin dependent kinase 2)
- ARHGAP28 (Rho GTPase activating protein 28)
- LST1 (leukocyte specific transcript 1)
- BATF (basic leucine zipper ATF-like transcription factor)
- VCL (vinculin)
- AKR1A1 (aldo-keto reductase family 1 member A1)
- UTP25 (UTP25 small subunit processome component)
- IGHM (immunoglobulin heavy constant mu)
- NAXD (NAD(P)HX dehydratase)
- KDM4A (lysine demethylase 4A)
- APOE (apolipoprotein E)
- ITGA2 (integrin subunit alpha 2)
- NOTCH1 (notch receptor 1)
- ABL1 (ABL proto-oncogene 1, non-receptor tyrosine kinase)
- DLGAP1 (DLG associated protein 1)
- GNB5 (G protein subunit beta 5)
- ABI2 (abl interactor 2)
- CPM (carboxypeptidase M)
- HUS1 (HUS1 checkpoint clamp component)
- COPS2 (COP9 signalosome subunit 2)
- G3BP2 (G3BP stress granule assembly factor 2)
- CRISP3 (cysteine rich secretory protein 3)
- KCNJ5 (potassium inwardly rectifying channel subfamily J member 5)
- DNAJC9 (DnaJ heat shock protein family (Hsp40) member C9)
- CACYBP (calcyclin binding protein)
- MSH6 (mutS homolog 6)
- GABRP (gamma-aminobutyric acid type A receptor subunit pi)
- NR0B1 (nuclear receptor subfamily 0 group B member 1)
- CAD (carbamoyl-phosphate synthetase 2, aspartate transcarbamylase, and dihydroorotase)
- CHRDL1 (chordin like 1)
- DLGAP4 (DLG associated protein 4)
- STK10 (serine/threonine kinase 10)
- ATP6V1E1 (ATPase H+ transporting V1 subunit E1)
- DSG2 (desmoglein 2)
- ELP4 (elongator acetyltransferase complex subunit 4)
- CRK (CRK proto-oncogene, adaptor protein)
- GMNN (geminin DNA replication inhibitor)
- CDK4 (cyclin dependent kinase 4)
- AMOT (angiomotin)
- BICD2 (BICD cargo adaptor 2)
- CBFA2T2 (CBFA2/RUNX1 partner transcriptional co-repressor 2)

Down-regulated or lower (45):
ATF7IP, WNT7A, NRXN2, TMEM109, CARMIL1, ABCG1, GOLGB1, CHL1, RAB11B, AGL, TSPAN3, AFF3, XBP1, IDH3A, SEC61A2, WSB2, P2RY14, HOXB8, ARHGAP25, ANXA11, YRDC, HADHA, AKR1C3, ZNF862, CENPS,
ZNF83, DYNLT1, CCDC25, HEY1, DRAM1, ARL4A, TBC1D9, LSM14A, BLVRA, CACNB2, MTCL1, NALF2, TSKU, EDA2R, ARID5B, EIF2S2, ZNF821, CMPK1, SOX11, ESRRA

Set: CPC003 HA1E 24H-tamoxifen citrate-10.0
